Organism: Homo sapiens
Source: CM4AI KOLF21J CRISPRi Gene Perturbation Atlas, Harmonizome

Up-regulated genes (235):
ABHD10, ACAN, ACAP1, ACD, ADGRE3, ADGRF5, AKAP6, AMER2, ANGPTL5, ANKRD20A1, ANKRD30A, ANKRD60, ANXA10, AP3B1, APOBEC1, AQP6, AQP7, ARID5B, ARL13A, ART4, ASIC1, ATP6V0D2, BLVRB, BTRC, C10orf90,
C11orf91, C17orf113, C1orf162, C1orf185, C2orf66, C4BPA, CACNA1C, CAMK1D, CARNS1, CASP4, CASQ1, CASQ2, CATSPER3, CCDC68, CCER2, CCL3L3, CCNL2, CD160, CDKL4, CDKN2A, CDKN2C, CDRT15L2, CELA2A, CHI3L1, CLRN2,
CNNM3, CNOT6, COL9A2, CPHXL, CPNE6, CRH, CROCC2, CRYBA1, CRYGA, CSRNP1, CXCL2, CYP26B1, CYP2E1, CYP4Z1, CYREN, DCAF5, DENND1C, DHCR7, DIP2B, DNAAF9, DOK7, ELAVL4, EPPIN, ERAP2, ERFE,
ERMP1, ETV3L, FAM153A, FAM25C, FAM81B, FANCM, FETUB, FGF21, FGFBP2, FITM1, FOXI2, FZD1, GAGE2A, GALR3, GATA6, GFRAL, GJB1, GLIPR1L2, GLUD2, GNB1, GNPTAB, GOLGA6L6, GPR6, GSTM5, HCAR1,
HHEX, HK3, HLX, HNF1A, IFI44L, IGF2, IGFL2, IHO1, IL10RA, IRX5, ITPR2, KATNB1, KCNH3, KCNT1, KLK7, KRT12, LCAT, LIPJ, LOC102724877, LOC124901449, LRP10, LRRC31, LYPD5, MAB21L1, MAP3K19,
MBOAT4, MED18, MEOX1, MFAP5, MMP12, MOB3B, MROH2B, MS4A7, MSTO1, MT4, MYOC, NANOGNB, NAT10, NHEJ1, NKAIN4, NMNAT1, NPBWR1, NPFF, NR2F1, NR4A3, OASL, OOSP1, OR10AG1, OR10G4, OR1B1,
OR2A1, OR2A25, OR2F1, OR2F2, OR52A5, OR7C1, OTOF, PABPC1L2A, PAGE2B, PCNX3, PDIA5, PENK, PGR, PIK3C2B, PITX1, PLB1, PLVAP, PNLIPRP1, PPEF2, PRG3, PRODH2, PRPH, RBM45, RCSD1, RILPL2,
RLIG1, RNF113B, RNFT1, SCN10A, SELP, SERPINB7, SFTPA1, SGK3, SKOR2, SLC10A1, SLC17A9, SLC26A9, SLC35G5, SLC39A12, SLC44A4, SLC5A9, SLC6A2, SLC6A20, SLC9A3, SMAD9, SMPD1, SMPX, SNUPN, SP7, SPDL1,
SPMIP1, SSTR3, ST6GALNAC2, STMND1, TACR2, TAF7L, TAGLN3, TDRD9, TEX35, TFEC, TIGD5, TLR7, TMDD1, TMEM156, TMEM191C, TMEM244, TMEM63A, TNKS, TRAPPC3L, TRIM31, TRMT61B, TRNAU1AP, TTC22, TUBB8, VSIG10L2,
WDR87, WT1, XIRP2, YBX2, YLPM1, ZBP1, ZC3H11D, ZMYND10, ZNF208, ZNF280A

Silenced gene: ZNF77
